Organism: Homo sapiens
Source: Enrichr library LINCS L1000 Chem Pert
Set type: genes differentially expressed after treatment with a drug or compound
Resource: https://clue.io/

Up-regulated or higher (130):
KRT18, GALNT7, DEPP1, RHOF, GPNMB, PLCB4, VAT1, ITGBL1, GPRC5A, TPP1, IGF2BP2, ADGRG6, SSBP2, EGFR, PRSS8, TFPI, DAB2, STAB1, IGF2BP3, RAPGEF2, HBP1, SNHG32, AMDHD2, MGAT4B, SQSTM1,
JUND, KCNN4, KRT7, LBH, DUSP1, CHI3L1, LEPR, OPTN, SLC35F2, STX1A, MTA1, CEACAM6, TGFBI, CPB1, SEMA3C, GADD45B, PRR15L, MYO6, CCN2, CDKN2A, SAT1, VEGFC, CLDN3, ITPR3, CDK19,
H2AC6, TM4SF1, F2RL1, SEMA3B, DUSP4, DUSP3, SORBS2, CLIC5, MGLL, CD24, NPC1, AGTR1, LAMA3, CDKN1C, MAFF, IRS2, FEZ2, KLF5, RRAGC, CLCN3, EMP1, LDOC1, LXN, NNMT, DSP,
CD52, SCGB1D2, GSN, TGM2, SPINT2, IGHM, CCN1, SLC1A1, PLXND1, IDS, TIMP2, SOX9, AMOTL2, IL7R, PROM1, DCLK1, MXI1, ITGB5, MLPH, PDZK1IP1, LAMP2, FOXO3, ATP9A, AHR, DDAH2,
CLDN4, SELENOP, DAXX, CTSA, TFAP2A, MAPKAPK5, TFF1, SERPINB1, NRP1, ABCC3, PRSS23, RBM47, BHLHE41, PIK3IP1, MET, GREM1, TIMP3, CTSB, OLFM4, EPCAM, SLC16A6, LIMCH1, CCNG2, RAB13, GALC,
GRN, TBX3, SERINC3, KRT19, ITGA3

Down-regulated or lower (125):
- BNIP3 (BCL2 interacting protein 3)
- SNX10 (sorting nexin 10)
- SHCBP1 (SHC binding and spindle associated 1)
- AKR1B10 (aldo-keto reductase family 1 member B10)
- NID1 (nidogen 1)
- ETS1 (ETS proto-oncogene 1, transcription factor)
- ADI1 (acireductone dioxygenase 1)
- GREB1 (growth regulating estrogen receptor binding 1)
- AKR1C1 (aldo-keto reductase family 1 member C1)
- KRT5 (keratin 5)
- VDAC3 (voltage dependent anion channel 3)
- NAMPT (nicotinamide phosphoribosyltransferase)
- SHC1 (SHC adaptor protein 1)
- CDC6 (cell division cycle 6)
- PPIF (peptidylprolyl isomerase F)
- FABP5 (fatty acid binding protein 5)
- PCLAF (PCNA clamp associated factor)
- RGS2 (regulator of G protein signaling 2)
- GSTA1 (glutathione S-transferase alpha 1)
- TK1 (thymidine kinase 1)
- MCM5 (minichromosome maintenance complex component 5)
- ATAD2 (ATPase family AAA domain containing 2)
- CCNE2 (cyclin E2)
- SMC2 (structural maintenance of chromosomes 2)
- CEP15 (centrosomal protein 15)
- PFN2 (profilin 2)
- IDH3A (isocitrate dehydrogenase (NAD(+)) 3 catalytic subunit alpha)
- SERPINB2 (serpin family B member 2)
- LMNB1 (lamin B1)
- ALDOA (aldolase, fructose-bisphosphate A)
- POLE2 (DNA polymerase epsilon 2, accessory subunit)
- SPRR1A (small proline rich protein 1A)
- DONSON (DNA replication fork stabilization factor DONSON)
- SFN (stratifin)
- MAD2L1 (mitotic arrest deficient 2 like 1)
- EIF5A (eukaryotic translation initiation factor 5A)
- ISOC1 (isochorismatase domain containing 1)
- ANP32E (acidic nuclear phosphoprotein 32 family member E)
- PBK (PDZ binding kinase)
- SPRR1B (small proline rich protein 1B)
- KRT6A (keratin 6A)
- KIF20A (kinesin family member 20A)
- GPI (glucose-6-phosphate isomerase)
- MT1M (metallothionein 1M)
- EMP2 (epithelial membrane protein 2)
- ORC6 (origin recognition complex subunit 6)
- KIF14 (kinesin family member 14)
- IDH2 (isocitrate dehydrogenase (NADP(+)) 2)
- CKS1B (CDC28 protein kinase regulatory subunit 1B)
- VRK1 (VRK serine/threonine kinase 1)
- MSMB (microseminoprotein beta)
- TSPYL5 (TSPY like 5)
- KIF18B (kinesin family member 18B)
- HELLS (helicase, lymphoid specific)
- S100A12 (S100 calcium binding protein A12)
- H2AX (H2A.X variant histone)
- S100A9 (S100 calcium binding protein A9)
- PLOD2 (procollagen-lysine,2-oxoglutarate 5-dioxygenase 2)
- NRN1 (neuritin 1)
- CCND2 (cyclin D2)
- DBI (diazepam binding inhibitor, acyl-CoA binding protein)
- GPX2 (glutathione peroxidase 2)
- RRM2 (ribonucleotide reductase regulatory subunit M2)
- DLD (dihydrolipoamide dehydrogenase)
- ACAT2 (acetyl-CoA acetyltransferase 2)
- SORD (sorbitol dehydrogenase)
- PAICS (phosphoribosylaminoimidazole carboxylase and phosphoribosylaminoimidazolesuccinocarboxamide synthase)
- TUSC3 (tumor suppressor candidate 3)
- KRT14 (keratin 14)
- CDK1 (cyclin dependent kinase 1)
- SKP2 (S-phase kinase associated protein 2)
- RFC3 (replication factor C subunit 3)
- PCNA (proliferating cell nuclear antigen)
- ALDH3A1 (aldehyde dehydrogenase 3 family member A1)
- TCF4 (transcription factor 4)
- CBR1 (carbonyl reductase 1)
- FANCI (FA complementation group I)
- CDC25A (cell division cycle 25A)
- PLN (phospholamban)
- IGFBP5 (insulin like growth factor binding protein 5)
- PCP4 (Purkinje cell protein 4)
- COL3A1 (collagen type III alpha 1 chain)
- VSNL1 (visinin like 1)
- HMGCS1 (3-hydroxy-3-methylglutaryl-CoA synthase 1)
- GZMB (granzyme B)
- SPC25 (SPC25 component of NDC80 kinetochore complex)
- FEN1 (flap structure-specific endonuclease 1)
- GCH1 (GTP cyclohydrolase 1)
- CDC7 (cell division cycle 7)
- TYMS (thymidylate synthetase)
- PCCB (propionyl-CoA carboxylase subunit beta)
- GYG1 (glycogenin 1)
- MYBL2 (MYB proto-oncogene like 2)
- DUT (deoxyuridine triphosphatase)
- PHGDH (phosphoglycerate dehydrogenase)
- MCM2 (minichromosome maintenance complex component 2)
- LMO4 (LIM domain only 4)
- FGFR3 (fibroblast growth factor receptor 3)
- RAD51AP1 (RAD51 associated protein 1)
- COL1A2 (collagen type I alpha 2 chain)
- PRIM1 (DNA primase subunit 1)
- MCM3 (minichromosome maintenance complex component 3)
- KANK1 (KN motif and ankyrin repeat domains 1)
- UBE2C (ubiquitin conjugating enzyme E2 C)
- GINS2 (GINS complex subunit 2)
- SUV39H1 (SUV39H1 histone lysine methyltransferase)
- MCM6 (minichromosome maintenance complex component 6)
- MYCBP (MYC binding protein)
- MCM10 (minichromosome maintenance 10 replication initiation factor)
- CSTA (cystatin A)
- RAD51 (RAD51 recombinase)
- SDC2 (syndecan 2)
- DTL (denticleless E3 ubiquitin protein ligase adapter)
- SRM (spermidine synthase)
- CDC42 (cell division cycle 42)
- NQO1 (NAD(P)H quinone dehydrogenase 1)
- ENO1 (enolase 1)
- MRPS12 (mitochondrial ribosomal protein S12)
- GINS1 (GINS complex subunit 1)
- CHST2 (carbohydrate sulfotransferase 2)
- UCHL5 (ubiquitin C-terminal hydrolase L5)
- MCM4 (minichromosome maintenance complex component 4)
- NDUFA8 (NADH:ubiquinone oxidoreductase subunit A8)
- TFDP1 (transcription factor Dp-1)
- GGH (gamma-glutamyl hydrolase)

Gene set: LJP007 PC3 24H-NVP-BGT226-0.12
